Nemaline Myopathy C0206157 mouse GSE3384 sample 180
Mus musculus, Enrichr library Disease Perturbations from GEO

Study: GSE3384
Set type: genes differentially expressed in disease samples or models against controls
Resource: http://www.ncbi.nlm.nih.gov/geo/

Up-regulated or higher (419):
Cst3, Ubc, Snta1, Egln2, Pcp4l1, H19, Csnk1g2, Pdcd2l, Psmc3, Col4a1, Skp1, Gm11353, Ptp4a3, Psmb7, Tuba1a, Cd74, Sqstm1, Ywhag, Prpf19, Atf4, Ramp1, Psmc2, Scn1b, Pfdn2, Lmna,
Gpi1, Zfand6, Wbp2, Mapk12, Calm3, Hcn2, Hoxd8, Npm1, Ndufb10, Cacng1, Polr2f, Bnip3, Nars1, Micos10, Gdpd3, Unc119b, Mef2d, Bckdhb, Myl12b, Rpl19, Retreg1, Sdhc, Igkc, Rabac1, Hbb-b1,
Fabp3, Cryab, Snrpd2, Col4a2, Cox8b, Casq1, Eprs1, Acaa2, Nucleolin, Sgta, Plk3, Mtss2, Fhl1, Ly6c1, Hmgn1, Pdlim3, Nrbp1, Ogdh, Schip1, Csrp3, Flot2, Tle5, Drap1, Ndufs2, Laptm4a,
Sprr2e, Atp6v1e1, Xpr1, Gpc1, Polr2l, Klhl21, Rps2, Mapkapk2, Ndufv1, Rpl10a, Bckdk, Akt2, Rcan1, Plec, Nfix, Fto, Stom, Rps19, Slc25a20, Cystm1, Sgcg, Aimp2, Amot, Ncor2, Fem1a,
Prnp, Gm10845, Pxmp2, Myh7, Cab39, Psmd6, Arl6ip5, Ldb3, Trpc4ap, Cox5b, Aldh1a1, Ilrun, Oxt, Mllt3, H3c14, Rab10, LOC674800, Impdh2, Cox7a2l, Hspa8, Slc9a1, Aamdc, Ndufv2, Arhgdia, Ctsd,
Hbb-b2, Hspb2, Uqcr10, Cul2, Glul, Abcf1, Ndufa3, Col1a1, Scx, Timm17a, Ubr4, Rad23a, Ppp3r1, Actg1, Lgals1, Ndufa2, Trappc2l, Syngr2, Rplp0, Myom1, Ubl3, Fkbp4, Ubap2, Rac1, Bsg,
Sdhd, Hsph1, Sparc, Dnajc15, Hsd17b10, Tuba4a, Gm15772, Ftl1-ps2, Spag7, Cavin1, Csn2, Aplp2, Eif1, Gapdh, Trp53inp2, Inpp5a, Ndufb9, Tuba1b, Mrpl16, Dusp1, Tprg1l, Sypl2, Ndufb7, Rmnd5a, Tpm3,
Coa3, Znhit1, H1f0, Zkscan14, Ube2v1, Drg1, Tmem129, Vamp5, 1110004F10Rik, Eif3l, Clip1, Ech1, Gm11847, Taf9-ps, Actc1, Cpeb2, Uqcrc2, Ubb, Nrap, Furin, 2310061I04Rik, Myod1, Esd, Golga4, Psmd7,
Or13j1, Eef1a1, Myf6, Rnf11, Bin1, Cdc42, Myh14, Itm2a, Eef2, Pkig, Adsl, Numa1, Brk1, Pgk1, Des, Cog6, Cs, Idh2, Mgst3, Tm9sf2, Rtn2, Tpi1, Dctn1, Gstm1, Tom1,
Etfb, Nr4a1, Hadhb, Smpd1, Anxa6, Paip2, Timm23, Epn2, Rpl6, Ckmt2, Psmd4, Nfic, Mrpl4, Ak1, Lrrc58, Capns1, Get3, Padi2, Ubap1, Gltp, Fahd1, Hint1, Myoz1, Hba-a1, Usp19,
Mb, Psmb5, Rsl24d1, Pdhb, Tubb5, Uqcc2, Serpinb6a, Ndufa9, Anxa11, Glrx3, Nfib, Psma3, Atp5po, Hspa1a, Myh1, Rela, Psma6, Fscn1, 4833439L19Rik, Igf2, Eef1d, Mlf2, Atp2a2, Tnni1, Pcid2,
Rps4x, Sidt2, Wfs1, Sprr2i, Uqcr11, Etfa, Ccng1, Ybx3, Hsp90ab1, Myl2, Amd2, Sprr1b, Dnajb6, Marchf6, Pnpla2, Agpat1, Atp6v0e2, Tnnt3, Prmt1, H2-D1, Col6a2, Oaz1-ps, Tpm2, Med27, Wsb2,
Rps10, Bhlhe40, Morf4l1, Prdx6b, Cct4, Mstn, Mlycd, Bag3, Hbs1l, Bri3, Svil, Cdc37, Rbm3, Ythdf1, Gabarap, Slc66a2, Lims1, Epn1, Park7, H2-Q7, Eif2b4, Mdh2, Ca3, Pfkm, Rpl7a,
Mfge8, Tuba1c, Psmc1, Rnasek, Crat, Dnaja3, Tnnc1, Samm50, Gtpbp4, Ptp4a1, Dynll2, Map7d1, Gm7367, Rpl21, Slc12a2, Hcfc1r1, Hypk, Fth1, Cops4, Psmd11, Atp6v0b, Gys1, Pcbp2, Higd2a, Cnbp,
Srpra, Six1, Cfd, Atp6v0d1, Mtch2, Rpl8, Rraga, Rere, Inppl1, Grina, Tmem119, Msrb1, Ndufa7, Srp68, Eno1b, Rbm38, Psmb3, Pdlim1, Banf1, Myl3, Cct7, Mrps34, Ybx1, Ctdsp2, Mrpl30,
Ly6e, Ppp6c, Aip, Napa, Ndufb11, Ankrd2, Nutf2, Vdac3, Csn1s1, Amy1, Tnnt1, Dffa, Igkv6-23, Phyh, Septin7, Pygm, Rps11, Rpl7, Ahnak, Eef1a2, C2cd2, Wdr1, Cd81, Nnt, Csnk1a1,
Akirin2, Lpp, Cops6, Pkia, Rps5, Copb2, Bud31, Ndufa11, Prkar1a, Map1lc3a, Xirp1, Rpl3, Hspb8, Tspan7, Twf2, Psmd3, Sar1a, Ap1ar, Slmap

Down-regulated or lower (181):
Txn1, H3f3b, Rpl41, Pkm, Calm2, Arih1, Rps26, App, Ppia, Tmem109, Dcn, Rps27rt, Cisd1, Mt3, Tnnc2, H1f2, Sod1, Rhoq, Sem1, Atp2a1, Ube2b, Gsn, Acta1, Spop, Ran,
Adipoq, Slc37a4, Ndufa5, Ryr1, Ldha, Timm13, Cfl2, Hikeshi, Rnf141, Gstp1, Mid1ip1, Gm14326, Srsf6, Ucp3, Pgm2, Atp5f1c, Cbfb, Snx3, Dynll1, Dvl1, Rpl5, Rps28, Adss1, Kif1c, Gm4983,
Nudt3, Ctnnb1, Gatd3a, Rps23, Rtn4, Txndc5, Selenof, Rabggtb, Jtb, Pfn2, Tmsb4x, Phka1, Aco2, Smpdl3a, Pvalb, Ighm, Gpx3, Dnaja1, Flot1, Cox6c, Ndufb5, Rab5if, Ift88, Csde1, Reep1,
Bzw2, Col9a1, S100a11, Tmod3, H2bc4, Rpl34, Kansl2, Uqcc1, Me1, Ginm1, Hspd1, Calm1, Anapc5, Myadm, Myl1, Gm2889, Oxct1, Lamp1, Acyp1, Cox6a2, Serping1, Eif4g3, Rpl10, Erdr1x, Socs2,
Idh3a, Ptp4a2, Cyth2, Gm6570, Twist2, Gnas, Smyd2, Ncbp2as2, Srsf5, Ndufc1, Rpl22l1, Rps3a1, Tpt1, Fyttd1, Psmc6, Alas1, Jund, Pde4dip, Tradd, Rps18-ps6, GM19286, Ccnl2, Ankrd28, Nek7, Ppp3ca,
Itsn1, Isca1, Strn3, Sh3bgr, Scd1, Myh4, Dmpk, Rpl28, Crip1, Ndufab1, Ccdc50, Polr2m, Atp5pf, Aldoa, Kmt5a, Ulk2, Akr1b1, Rpl37, Ndufb2, Sypl1, Tef, Dnaaf10, Chchd10, Eno3, Acyp2,
Ndufs1, Gm10221, Hrc, Krtap3-1, Rack1, Sec23a, Snapin, Slc25a4, Chchd3, Akr1a1, Rnaset2a, Rnf10, Gdi1, Gm14632, Rps17, Rab12, Myom2, Alg2, Cox7c, Atp5mk, Ces1d, Lpin1, Nrep, Selenot, Pdha1,
Tab2, Ube2r2, Elob, Rps7, Hmgcl, Rplp1
